Organism: Mus musculus (genes given as human orthologs)
Source: ChEA3 benchmark signatures
Content: genes that go up after a single transcription factor is knocked out, knocked down or overexpressed (GEO study)

Genes (195):
MYADM, HMGN5, HSP90B1, DUSP6, RPS13, MT1A, ABRACL, NEUROD1, SALL4, PGK1, RPS8, KRT8, CYB5A, FKBP3, NNT, CACYBP, TOMM20, LONRF1, EIF3I, COX6C, CRIPTO, CD9, RAN, RPS28, COX5A,
RPS4X, CDH1, SLC2A1, DDX5, ATP5PO, FLNB, RPL10A, RPL39, NAF1, MKI67, HES6, AP3S1, NDUFA1, SPRY2, DLL3, DHX15, ALDOA, CCT2, PHC2, DLL1, DPYSL2, PPIB, H2AZ1, RPL32, SNRPE,
KIF22, ID1, RPS20, RPS11, DDX3X, HMGN1, PFDN4, PAM16, RPL36A, SCPEP1, MARCKS, SNHG6, DUSP9, SNRPG, CYCS, FABP7, RPL34, LBR, PRDX2, ZBTB18, MRPL30, COX7A2, HPRT1, RPL13A, RAI14,
RPL17, BTF3, WFDC2, PTGR1, CSNK1A1, TKT, SYCP3, TUBA1A, SNX24, RPS27A, LRRC58, RPL35, SRM, PDCD4, TRH, CALM2, MCM4, METTL9, CYRIB, PRDX4, RPS7, PROM1, ATP5PD, COTL1, GNG10,
RPS10, RPL22L1, RPS24, ATP5PB, CNBP, FSTL1, RPS5, RAD17, RPL36AL, DACT1, COXFA4, CD24, LEFTY2, RPL15, HMGB2, SEM1, NDUFA12, FTH1, PPP1CB, PDZRN3, SFXN1, EEF1B2, LDHA, TPI1, RPL19,
BNIP3, NACA, H3-3A, RAD21, TMEM256, SOX4, PCOLCE2, CBR3, RPS17, EPAS1, DEK, MDH1, PIK3CD, PHLDA2, HINT1, CDKN1C, EPHA4, F2R, MT2A, NUDT21, NFE2L2, SNHG4, PLA2G10, ERO1A, PLCG2,
CALR, MYL12A, RPL35A, GDI2, CLDN4, DHX9, SNRPF, EIF5A, EIF4G2, ACTN1, MYL6, VBP1, COG7, CKS1B, RPS27L, RPL18, ATP5IF1, NHERF1, SNRPD2, EZH2, TCEAL9, HAUS3, RPS21, LSM5, TMA7,
HSPA5, BEX1, SNX2, TBCA, PRDX1, SARNP, RPL27, ROMO1, PSMB4, FNBP1L, TMSB4X, SOX2, RPL26, IFITM1, RPL14, UBE2E1, SMARCD2, SOD1, PRICKLE1, RCN2

Experiment: MSGN1 OE MOUSE GSE29848 CREEDSID GENE 1629 UP
